Gene list: CPC001 HA1E 6H-fluticasone propionate-10.0
Species: Homo sapiens
Database: Enrichr library LINCS L1000 Chem Pert
Set type: genes differentially expressed after treatment with a drug or compound
Resource: https://clue.io/

Up-regulated or higher (43):
- BID (BH3 interacting domain death agonist)
- FBXO21 (F-box protein 21)
- ZNF10 (zinc finger protein 10)
- AFF1 (ALF transcription elongation factor 1)
- PIP4K2A (phosphatidylinositol-5-phosphate 4-kinase type 2 alpha)
- AREG (amphiregulin)
- HEMK1 (HemK methyltransferase 1, mitochondrial release factors N(5)-glutamine)
- TAF1A (TATA-box binding protein associated factor, RNA polymerase I subunit A)
- TMEM97 (transmembrane protein 97)
- ARSD (arylsulfatase D)
- TRIM13 (tripartite motif containing 13)
- ITGBL1 (integrin subunit beta like 1)
- FOSL1 (FOS like 1, AP-1 transcription factor subunit)
- ARID5B (AT-rich interaction domain 5B)
- HUNK (hormonally up-regulated Neu-associated kinase)
- SLC5A6 (solute carrier family 5 member 6)
- APOOL (apolipoprotein O like)
- IFNW1 (interferon omega 1)
- DOCK6 (dedicator of cytokinesis 6)
- RAD50 (RAD50 double strand break repair protein)
- KCND3 (potassium voltage-gated channel subfamily D member 3)
- CACNG5 (calcium voltage-gated channel auxiliary subunit gamma 5)
- ENTREP3 (endosomal transmembrane epsin interactor 3)
- GRIK1 (glutamate ionotropic receptor kainate type subunit 1)
- TBC1D1 (TBC1 domain family member 1)
- DKK3 (dickkopf Wnt signaling pathway inhibitor 3)
- BTBD2 (BTB domain containing 2)
- ARIH1 (ariadne RBR E3 ubiquitin protein ligase 1)
- IGSF3 (immunoglobulin superfamily member 3)
- ANXA11 (annexin A11)
- FAM120A (family with sequence similarity 120 member A)
- CACNG4 (calcium voltage-gated channel auxiliary subunit gamma 4)
- LGI1 (leucine rich glioma inactivated 1)
- ECD (ecdysoneless cell cycle regulator)
- NCR1 (natural cytotoxicity triggering receptor 1)
- INTS9 (integrator complex subunit 9)
- DPF2 (double PHD fingers 2)
- AURKA (aurora kinase A)
- CACNA1I (calcium voltage-gated channel subunit alpha1 I)
- ANP32A (acidic nuclear phosphoprotein 32 family member A)
- NR4A3 (nuclear receptor subfamily 4 group A member 3)
- ADRA2B (adrenoceptor alpha 2B)
- IL17RC (interleukin 17 receptor C)

Down-regulated or lower (32):
- ATXN7L1 (ataxin 7 like 1)
- CSTF1 (cleavage stimulation factor subunit 1)
- RAB11B (RAB11B, member RAS oncogene family)
- ACKR4 (atypical chemokine receptor 4)
- EPHA3 (EPH receptor A3)
- DNAH3 (dynein axonemal heavy chain 3)
- CEP83 (centrosomal protein 83)
- XPNPEP2 (X-prolyl aminopeptidase 2)
- BBS4 (Bardet-Biedl syndrome 4)
- NALF2 (NALCN channel auxiliary factor 2)
- RECK (reversion inducing cysteine rich protein with kazal motifs)
- ASPH (aspartate beta-hydroxylase)
- BMP7 (bone morphogenetic protein 7)
- ZNF443 (zinc finger protein 443)
- DCUN1D4 (defective in cullin neddylation 1 domain containing 4)
- ARRB2 (arrestin beta 2)
- CASP2 (caspase 2)
- CRNN (cornulin)
- CYP2A7 (cytochrome P450 family 2 subfamily A member 7)
- ALDOA (aldolase, fructose-bisphosphate A)
- CDKN2D (cyclin dependent kinase inhibitor 2D)
- HDC (histidine decarboxylase)
- FDFT1 (farnesyl-diphosphate farnesyltransferase 1)
- GGCX (gamma-glutamyl carboxylase)
- MVB12B (multivesicular body subunit 12B)
- CDK17 (cyclin dependent kinase 17)
- BCLAF1 (BCL2 associated transcription factor 1)
- GCAT (glycine C-acetyltransferase)
- ACSBG1 (acyl-CoA synthetase bubblegum family member 1)
- CYP3A43 (cytochrome P450 family 3 subfamily A member 43)
- CLEC1B (C-type lectin domain family 1 member B)
- HCG4 (HLA complex group 4)
